Organism: Homo sapiens
Source: Enrichr library LINCS L1000 Chem Pert
Set type: genes differentially expressed after treatment with a drug or compound
Resource: https://clue.io/

Up-regulated or higher (249):
ARHGAP33, ARID4A, HLA-DRA, H2BC8, CEP76, CREB3L1, CEP68, ENPP1, COLGALT2, NUP62, ATN1, DYNC2LI1, CWC25, ATP2B1, COL10A1, ETV2, CD244, CRK, F11R, CDC40, AMDHD2, CBLL1, BTF3P11, CLN8, PMM2,
CA4, CDC42EP4, CHD8, FDFT1, CPD, GCAT, ATRAID, APBB1, DAPK1, ADIPOR1, IL21R, ENSA, ENDOU, FAM153A, EIF4E, APBB2, DCLK2, ALDH18A1, DNMT3L, TMEM230, AGO2, CDHR1, DTL, HDAC6, CACNG5,
CTBP2, C2orf68, ATXN2L, SYNGR3, ATP11A, FOXF1, ATP11B, RAP1GAP, FGF5, CDC14B, AKR1C2, FOXC2, AQP7, BNIP3, HDGFL3, CALU, GCFC2, APOC1, CCND1, DPM2, CYLD, DIRAS3, CHP2, DICER1, DDX18,
SMC1A, AOX1, GNL3L, IL4R, CRAT, ITPR1, AKR1C3, PRY, ASCL3, CBFA2T2, CAV3, CTRB2, SYK, KLHL9, LAP3, APOE, ELAVL1, CARMIL1, PAX4, CXCR3, IQGAP1, ABCA5, CAV2, KCNF1, CEP72,
ZRSR2, ARHGAP19, DLGAP2, EDEM3, CFP, ATG9A, CPNE6, DSG2, C5, SLC27A3, FAM149B1, BAHCC1, EIF5B, FAM50A, MAIP1, DHRS7, COL4A3, ZNRF4, TBC1D1, APEH, COBL, BLCAP, HEMK1, ERLIN1, INHBE,
RERE, EHMT1, CD44, GATD3, CACNG4, ATP2C1, RHPN1-AS1, ZZEF1, ZNF768, TMEM59L, ADH5, REEP5, ZNHIT2, SLC25A13, CFH, HSP90B1, FBXL6, CCL18, GATA1, BET1, SH3BP5, CDH3, UBQLN2, PTK2B, EN1,
HOMER2, GUF1, COPS7A, ZYX, PWP1, KAT7, HNRNPH2, CERS4, COMMD8, TMEM106C, DNAI2, COX16, ZNHIT3, TAFAZZIN, RAC2, CFAP68, ZNHIT6, ASIC2, ADCYAP1, ATXN10, ABCC5, CXCR4, ADAMTS7, CCR9, ASRGL1,
JPT2, CTNNAL1, ASMTL, TRAPPC3, LAMB4, ANXA2P1, ATP2B3, PLCE1, CCDC106, CEP83, ARHGEF3, CTSB, ZNF783, ESR1, BAP1, ABCF2, ACTL8, CFAP410, POU5F1P4, BCLAF1, ABI2, PPAN, FBXO9, PRKAG2, BORCS6,
ABCA6, AMACR, CALM1, HMX1, MVB12B, ALG12, MTCL1, PPIL2, HOXA1, CRCP, CLU, BHLHE40, KHDRBS3, CAPG, CCL25, SPAG7, ACTG1, CCDC15, CHRNG, CACNA2D2, GAPDH, HLF, FZD3, HNF4G, AKR1B1,
GREM2, ARHGAP35, ZSCAN12, FFAR2, CDH10, HSD17B11, DNAJB4, SORBS3, EPHA3, UGCG, DCAF10, MIA2, APOBR, CAPN10, LMO4, FERRY3, AK2, APMAP, AKIRIN2-AS1, UTP14A, NVL, CPSF6, DCTD, ARID5B

Down-regulated or lower (273):
RBCK1, CCT5, C6orf62, FXR1, CDC14A, CHN1, JMJD6, DAXX, CACNA2D1, CETP, ADAM3A, FAM53B, H2AC8, FZD9, HADHA, CMA1, CIITA, GTF2A1, CCL22, PIP4K2B, DTX3, CES3, MYL9, DDOST, GPX7,
ANXA2, GNAS, MAPK9, APC2, COX7C, PTPRC, ITFG1, PRMT8, EMC9, GRAMD1C, DLX4, CYP2C9, ATIC, APP, TGFBR2, PAK4, ELMO1, DNAAF1, BMAL1, AMBRA1, NALF2, HNRNPC, ZNF274, B4GALT7, ATP6V1A,
ANKRD27, EIF4G1, TOR1A, FOLH1, ANXA3, GNPAT, DUSP14, ASTN1, CPNE3, COX6A1, GPR88, CDHR5, ARMC8, FXYD3, BBIP1, CD7, ARNT, ALOX12P2, BBLN, UBE2L6, DENND1B, PLEKHJ1, DUSP3, CDK16, ABCC3,
GFI1B, ALDH6A1, SACK1E, USP7, DSCC1, P2RY14, AMH, FRAT2, FERMT2, ARL1, CDH18, ZDHHC6, ADH5, CD53, DDX27, IL6ST, APBB2, LBR, CNN3, CACNA1S, SATB1, CNOT4, CHST3, RRS1, EGFR,
ATP8B4, CXCL2, RAB27A, FRZB, IL1B, KIF14, PLXND1, FUT2, CCT7, GK, ASB8, CENPA, ADAM8, CLSTN1, GABPB1, TIMELESS, CELA2B, GABRG2, CASK, CHI3L1, ADGRB1, ACTR5, H2AC6, CD55, RETREG1,
DCAKD, FLJ11292, DUSP4, CD86, CACNG2, STAT5B, APAF1, AGK, DIO2, BABAM2, LAGE3, RETREG2, CAPN3, CD84, FKBP14, CADM3, CNGB3, ASS1, ENOPH1, P2RY2, THNSL1, CDC6, AKAP17A, ACOT13, ALAD,
HYOU1, BCL6, GAS7, GABBR1, COL4A6, FLAD1, BBS10, CBFB, ACTB, COPB2, ANKLE2, GDF2, ANKRD2, GUCY1A2, BRD3, ZC2HC1C, FGF2, NRSN2, ADCY1, ATP9A, AMD1, CCL8, PTPN21, NOP14-AS1, ILF2,
H2AC4, NRTN, IL16, ITPR3, ADSS2, ASB1, QTGAL, GATA3, ST3GAL5, GUCA2B, TFDP1, ANKRD36BP2, EED, DPY19L1, MBTPS1, DFFB, BTN3A1, GRK3, GFER, BACH1, DLK2, GPLD1, ADGRE3, DBN1, CDKL5,
C22orf31, CREBBP, ACRV1, ADAM5, CAPRIN2, CCNC, MCOLN1, PSME2, ELP5, ZMYM2, PAFAH1B3, GGTLC2, CLEC5A, FGF18, H2AC11, GNB3, C2CD2, GML, NTRK2, GABPA, CYP1A1, CNIH1, EFCAB14, KIFBP, B3GAT3,
CACNA1I, CAPN9, H3-3B, AAGAB, GAP43, CLUL1, RAB31, ABHD2, MAPK13, FBRS, ANKHD1, BCAR3, CACNG1, COX5B, BAD, CMPK1, BAHD1, H2BC5, DYNLL1, LSR, ASGR2, PMS2P5, PEX11A, CD47, HAMP,
DEGS1, MAP4K4, H2AZ2, ATP2A3, DUSP1, CPA2, IKBKE, GRIA3, PRUNE1, NIBAN1, OXCT1, COA1, EXOC2, ACTA1, CIAPIN1, ADD3, UBE2A, TIMM17B, CDC16, NENF, GARNL3, ALOX12, AGGF1

Gene list: CPC006 MCF7 24H-imd 0354-10.0
